Organism: Homo sapiens
Source: Enrichr library LINCS L1000 Chem Pert
Set type: genes differentially expressed after treatment with a drug or compound
Resource: https://clue.io/

Up-regulated or higher (99):
- ABI2 (abl interactor 2)
- ACD (ACD shelterin complex subunit and telomerase recruitment factor)
- ADAMTS7 (ADAM metallopeptidase with thrombospondin type 1 motif 7)
- ALOX5AP (arachidonate 5-lipoxygenase activating protein)
- BRD3OS (BRD3 opposite strand)
- BTG1 (BTG anti-proliferation factor 1)
- CDH3 (cadherin 3)
- CDKN1B (cyclin dependent kinase inhibitor 1B)
- CEP68 (centrosomal protein 68)
- CEP76 (centrosomal protein 76)
- CLU (clusterin)
- COL4A3 (collagen type IV alpha 3 chain)
- COPS7B (COP9 signalosome subunit 7B)
- COPS8 (COP9 signalosome subunit 8)
- CPD (carboxypeptidase D)
- DBI (diazepam binding inhibitor, acyl-CoA binding protein)
- DDX4 (DEAD-box helicase 4)
- DICER1 (dicer 1, ribonuclease III)
- DKFZP434A062 (uncharacterized LOC26102)
- DLD (dihydrolipoamide dehydrogenase)
- ENSA (endosulfine alpha)
- EXT1 (exostosin glycosyltransferase 1)
- FASTKD5 (FASTK mitochondrial RNA regulator 5)
- FNDC3A (fibronectin type III domain containing 3A)
- FOXM1 (forkhead box M1)
- FRMPD1 (FERM and PDZ domain containing 1)
- GPR137 (G protein-coupled receptor 137)
- HERPUD1 (homocysteine inducible ER protein with ubiquitin like domain 1)
- HNRNPA3 (heterogeneous nuclear ribonucleoprotein A3)
- HUNK (hormonally up-regulated Neu-associated kinase)
- HUS1 (HUS1 checkpoint clamp component)
- ICAM2 (intercellular adhesion molecule 2)
- IDS (iduronate 2-sulfatase)
- IDUA (alpha-L-iduronidase)
- IFNAR1 (interferon alpha and beta receptor subunit 1)
- IFT81 (intraflagellar transport 81)
- IGHM (immunoglobulin heavy constant mu)
- IGHMBP2 (immunoglobulin mu DNA binding protein 2)
- IL16 (interleukin 16)
- INPP5B (inositol polyphosphate-5-phosphatase B)
- IQGAP1 (IQ motif containing GTPase activating protein 1)
- ITGA4 (integrin subunit alpha 4)
- ITGB1BP1 (integrin subunit beta 1 binding protein 1)
- ITIH4 (inter-alpha-trypsin inhibitor heavy chain 4)
- JPT2 (Jupiter microtubule associated homolog 2)
- KCNK5 (potassium two pore domain channel subfamily K member 5)
- KIAA0319 (KIAA0319)
- KNG1 (kininogen 1)
- KRT31 (keratin 31)
- KRT85 (keratin 85)
- LGR5 (leucine rich repeat containing G protein-coupled receptor 5)
- LMO4 (LIM domain only 4)
- LSM14A (LSM14A mRNA processing body assembly factor)
- MAPK1IP1L (mitogen-activated protein kinase 1 interacting protein 1 like)
- MARS1 (methionyl-tRNA synthetase 1)
- MIA2 (MIA SH3 domain ER export factor 2)
- MLEC (malectin)
- MRM1 (mitochondrial rRNA methyltransferase 1)
- MTHFD2 (methylenetetrahydrofolate dehydrogenase (NADP+ dependent) 2, methenyltetrahydrofolate cyclohydrolase)
- MYCBP2 (MYC binding protein 2)
- NEU2 (neuraminidase 2)
- NFKBIB (NFKB inhibitor beta)
- NOS2 (nitric oxide synthase 2)
- NPHP4 (nephrocystin 4)
- NPRL3 (NPR3 like, GATOR1 complex subunit)
- NR4A3 (nuclear receptor subfamily 4 group A member 3)
- NRXN2 (neurexin 2)
- PCBD1 (pterin-4 alpha-carbinolamine dehydratase 1)
- PEBP1 (phosphatidylethanolamine binding protein 1)
- PGAM1 (phosphoglycerate mutase 1)
- PHKA1 (phosphorylase kinase regulatory subunit alpha 1)
- PIP (prolactin induced protein)
- PIP4K2A (phosphatidylinositol-5-phosphate 4-kinase type 2 alpha)
- PLCE1 (phospholipase C epsilon 1)
- PNP (purine nucleoside phosphorylase)
- PPFIBP2 (PPFIB scaffold protein 2)
- PPIA (peptidylprolyl isomerase A)
- PPIC (peptidylprolyl isomerase C)
- PRDM1 (PR/SET domain 1)
- PRPF18 (pre-mRNA processing factor 18)
- PRPSAP2 (phosphoribosyl pyrophosphate synthetase associated protein 2)
- PTPN22 (protein tyrosine phosphatase non-receptor type 22)
- PYGL (glycogen phosphorylase L)
- RELB (RELB proto-oncogene, NF-kB subunit)
- RPL23AP7 (ribosomal protein L23a pseudogene 7)
- RTN3 (reticulon 3)
- SOS2 (SOS Ras/Rho guanine nucleotide exchange factor 2)
- SPR (sepiapterin reductase)
- SYNRG (synergin gamma)
- TALDO1 (transaldolase 1)
- TANC2 (tetratricopeptide repeat, ankyrin repeat and coiled-coil containing 2)
- TAPBPL (TAP binding protein like)
- TJAP1 (tight junction associated protein 1)
- USP15 (ubiquitin specific peptidase 15)
- WASHC3 (WASH complex subunit 3)
- WSB1 (WD repeat and SOCS box containing 1)
- YME1L1 (YME1 like 1 ATPase)
- ZKSCAN4 (zinc finger with KRAB and SCAN domains 4)
- ZNF493 (zinc finger protein 493)

Down-regulated or lower (94):
- ADGRE5 (adhesion G protein-coupled receptor E5)
- ADM (adrenomedullin)
- AKR1C1 (aldo-keto reductase family 1 member C1)
- AMIGO2 (adhesion molecule with Ig like domain 2)
- AMZ2 (archaelysin family metallopeptidase 2)
- AOX1 (aldehyde oxidase 1)
- APOC4 (apolipoprotein C4)
- AQP1 (aquaporin 1 (Colton blood group))
- ARF1 (ARF GTPase 1)
- ARHGAP25 (Rho GTPase activating protein 25)
- ARHGEF7 (Rho guanine nucleotide exchange factor 7)
- ARTN (artemin)
- ASGR2 (asialoglycoprotein receptor 2)
- ATP2C1 (ATPase secretory pathway Ca2+ transporting 1)
- ATP6V0A2 (ATPase H+ transporting V0 subunit a2)
- B3GALT1 (beta-1,3-galactosyltransferase 1)
- B3GAT1 (beta-1,3-glucuronyltransferase 1)
- BABAM2 (BRISC and BRCA1 A complex member 2)
- BBX (BBX high mobility group box domain containing)
- BCAT1 (branched chain amino acid transaminase 1)
- BLK (BLK proto-oncogene, Src family tyrosine kinase)
- BNC2 (basonuclin zinc finger protein 2)
- BTC (betacellulin)
- C6orf62 (chromosome 6 open reading frame 62)
- CASP10 (caspase 10)
- CCDC33 (coiled-coil domain containing 33)
- CCDC40 (coiled-coil domain 40 molecular ruler complex subunit)
- CCL5 (C-C motif chemokine ligand 5)
- CCNF (cyclin F)
- CD24 (CD24 molecule)
- CD6 (CD6 molecule)
- CEACAM5 (CEA cell adhesion molecule 5)
- CGREF1 (cell growth regulator with EF-hand domain 1)
- CHD7 (chromodomain helicase DNA binding protein 7)
- CHI3L1 (chitinase 3 like 1)
- CIB2 (calcium and integrin binding family member 2)
- COL5A3 (collagen type V alpha 3 chain)
- COL8A1 (collagen type VIII alpha 1 chain)
- CPS1 (carbamoyl-phosphate synthase 1)
- CPS1-IT1 (CPS1 intronic transcript 1)
- CREBL2 (cAMP responsive element binding protein like 2)
- DENR (density regulated re-initiation and release factor)
- DEPDC5 (DEP domain containing 5, GATOR1 subcomplex subunit)
- DHRS2 (dehydrogenase/reductase 2)
- DNAJC4 (DnaJ heat shock protein family (Hsp40) member C4)
- DNAL4 (dynein axonemal light chain 4)
- DNMT1 (DNA methyltransferase 1)
- DPY19L2P2 (DPY19L2 pseudogene 2)
- DPYD (dihydropyrimidine dehydrogenase)
- DSCR4 (Down syndrome critical region 4)
- DYNC2LI1 (dynein cytoplasmic 2 light intermediate chain 1)
- E2F4 (E2F transcription factor 4)
- EHD1 (EH domain containing 1)
- EHMT1 (euchromatic histone lysine methyltransferase 1)
- EIF1AX (eukaryotic translation initiation factor 1A X-linked)
- ERAP1 (endoplasmic reticulum aminopeptidase 1)
- ERG (ETS transcription factor ERG)
- ESRRA (estrogen related receptor alpha)
- ESS2 (ess-2 spliceosome associated protein)
- ETHE1 (ETHE1 persulfide dioxygenase)
- FKBP1A (FKBP prolyl isomerase 1A)
- GDI2 (GDP dissociation inhibitor 2)
- GHITM (growth hormone inducible transmembrane protein)
- GOLPH3L (golgi phosphoprotein 3 like)
- GPR31 (G protein-coupled receptor 31)
- HADHA (hydroxyacyl-CoA dehydrogenase trifunctional multienzyme complex subunit alpha)
- HCN2 (hyperpolarization activated cyclic nucleotide gated potassium and sodium channel 2)
- HEMK1 (HemK methyltransferase 1, mitochondrial release factors N(5)-glutamine)
- HHEX (hematopoietically expressed homeobox)
- IGHM (immunoglobulin heavy constant mu)
- IL13RA1 (interleukin 13 receptor subunit alpha 1)
- MELK (maternal embryonic leucine zipper kinase)
- MYDGF (myeloid derived growth factor)
- NXT1 (nuclear transport factor 2 like export factor 1)
- PLXNA1 (plexin A1)
- PRB1 (proline rich protein BstNI subfamily 1)
- PRKACA (protein kinase cAMP-activated catalytic subunit alpha)
- PSMC6 (proteasome 26S subunit, ATPase 6)
- PUM2 (pumilio RNA binding family member 2)
- PVRIG (PVR related immunoglobulin domain containing)
- RRN3 (RNA polymerase I transcription factor RRN3)
- SFRP1 (secreted frizzled related protein 1)
- SIKE1 (suppressor of IKBKE 1)
- SOX4 (SRY-box transcription factor 4)
- SRGN (serglycin)
- TNFRSF4 (TNF receptor superfamily member 4)
- TOP2A (DNA topoisomerase II alpha)
- ZNF287 (zinc finger protein 287)
- ZNF862 (zinc finger protein 862)
- ZNF91 (zinc finger protein 91)
- ZSCAN12 (zinc finger and SCAN domain containing 12)
- ZSCAN16 (zinc finger and SCAN domain containing 16)
- ZYX (zyxin)
- ZZEF1 (zinc finger ZZ-type and EF-hand domain containing 1)

Set: CPC016 A549 6H-cgs 12066b-10.0
